Organism: Mus musculus (genes given as human orthologs)
Source: Harmonizome dataset GEO Signatures of Differentially Expressed Genes for Transcription Factor Perturbations
Set type: transcription factor perturbation
Association: gene-transcription factor associations by differential expression of gene following perturbation of transcription factor
Measurement: gene expression by microarray

Increased expression (113):
LPAR1, PCDH8, RFPL4A, SAA3P, GOLGB1, KCNC1, SYNCRIP, TPM2, PLA2G4B, IKZF1, RNF141, FAM234B, CD7, PRM3, ACSS1, NDRG1, ACTC1, BMP1, FBXW4, NR2F6, HLA-G, MYO1H, CNNM4, PLEK, ARHGAP24,
FGFR4, SYN2, SF3B1, TYROBP, NFYB, CAPN3, CD93, DDX46, SLC1A3, RIT2, TUBB, OSTM1, HNRNPD, TMEM108, NRSN2, SEPTIN10, RAP2B, CCDC150, SLC18A1, ADH7, TTC13, GPR151, BLTP3B, FCRL1, NEURL2,
PPP1R16B, TECRL, SNTB2, ABI1, GNG2, GMFB, CMAHP, LETMD1, LILRB3, COX6A2, DNTT, THRAP3, ETNK1, CNN3, SATB1, TSPAN2, ICOS, MFAP2, CADM2, TPM4, ATG12, COL9A1, C21orf91, RBM47, MRPL15,
SEC22C, NCOA7, CNN2, IRAG1, CD4, ZEB2, MRPL30, SRP72, RBMX, CYP3A5, MEF2C, SLA, PPP3CB, TRPS1, DEPP1, KIF1A, NICN1, RALGAPA1, DPPA2, LMOD2, TNFRSF21, DSE, SGK3, PDE1A, ABL1,
ARMC9, ZXDA, KDM5D, TLR7, CORO1A, ADCY1, KRTAP3-3, ASPA, H2BC21, KCNQ3, TMEM183A, GJB2, PDZD4

Decreased expression (244):
KLC3, SORBS2, RIOK3, SYNC, IDUA, TMPPE, PCBP4, MMP24, CIC, CAPN15, ZNF639, FBN1, NPY6RP, COL12A1, PLXDC2, FABP4, SCN8A, TRMT2A, ASB1, EDC4, GTF2IRD2, ZNF598, FOXJ3, CEP126, MCL1,
ZNF655, ADCK1, ARHGEF40, TAPBPL, ABHD5, NFIC, RHOF, TGFBR2, ARL4A, IPPK, NFX1, PRKD1, LRWD1, EXD2, STAT6, HTR6, MYO1B, JAG1, SUPT5H, MOSMO, ZFYVE21, CHAF1B, THOC3, ESYT1, ZDHHC18,
DDX50, ARAP1, SLC35A1, EIF2B2, TAF8, GPSM1, ALX4, BET1L, ALDOA, LOC389895, VPS11, MOG, RYR1, EEF2, SESTD1, UBE4A, TIMP3, ADARB2, TPST2, NTN4, NPDC1, GKAP1, MAP3K4, ID4, XAB2,
RTEL1, MPRIP, TRPM2, ACADS, RAB11FIP3, CCDC57, HID1, SIPA1, GIT1, SEC31A, ANKRD54, TOGARAM1, PEF1, SUPT6H, TCAF1, MED19, FMNL1, RELA, RALGDS, CAND1, ZCCHC9, MAP2K3, DCBLD2, NNAT, NEFL,
NT5C2, LIMK1, CBX4, RBM39, ATXN2L, RAF1, SBF1, SEPTIN3, NT5E, DIO2, SKIC8, C2, NAA35, MBOAT2, GAA, EFNA1, EMILIN1, KLHL26, MACO1, CDC42BPA, PRSS51, TSSK1B, GHDC, GOLGA4, URGCP,
EHF, FBXO4, UBE3B, VPS9D1, SLCO2B1, SLX4, SLC35C1, MEN1, SLC25A25, BICD1, INPP5D, ARHGAP1, AFTPH, RNF125, ZBTB5, PRKCH, TLE1, LZTR1, UBP1, SMOX, KLHL2, SIN3A, SMPD2, STX17, CCNJL,
TSSC4, ZNF513, RBFOX2, PGAP6, NOVA1, AP2B1, SPON2, LINGO3, SESN2, PRDM10, XPO5, TSPAN7, FAM149B1, PER1, FAM161A, ERCC2, PIP5K1B, APOB, MAP9, RAB27B, ZNF335, PPP1R12C, IRAK1, MIER2, ATXN7L2,
TRO, ZFP64, SAFB, TRPC4AP, SRF, PRDM4, NELFB, CSN1S2AP, PEX6, CABLES1, PPP2R2A, TMEM161A, NISCH, POP5, CERK, FPR3, PYGL, ZNF341, GATAD1, SCRN1, GBE1, HMGN3, PACS2, HCK, CDK5R1,
NKG7, PKIB, UQCR10, RFX2, HCFC1, WDR1, GLT6D1, TSPAN9, ELOA, SERPINA10, UBALD1, IVNS1ABP, B4GALT1, RABGAP1L, ACTG1, MINDY1, H2BC4, ANKRD44, CABCOCO1, LIN7C, ADAM1B, CASR, NTNG1, IL13, PHF7,
CDH13, EIF3C, TXNDC15, DIPK1A, SLC14A1, LSM4, OSGEP, PCDHA10, YIPF3, RASGRP3, IL6R, ACTB, PHF3, P2RY12, ARPP21, ANKRD33B, EARS2, NUP155, STN1

Gene set: srf_20709909_hematopoietic_stem_cell_lof_mouse_gpl1261_gds3732
Study: GDS3732
Link: http://www.ncbi.nlm.nih.gov/geo/query/acc.cgi?acc=GDS3732
